Organism: Homo sapiens
Source: Enrichr library RNAseq Automatic GEO Signatures Human
Set type: genes differentially expressed between conditions of a GEO RNA-seq study

Up-regulated or higher (250):
PFKP, IPPK, RBM14, SQOR, CENPT, TMEM198B, TP53INP1, ACSL5, SLC22A4, RRAD, PNN, CD14, EFHC1, MT-ND4, CENATAC, LSS, LDLRAD2, ATP1B1, EDN1, RP11-465B22.3, MTND2P28, BAX, DNER, CAT, ADD3,
MAPK8IP3, CROCCP3, UBXN11, LOX, STC1, LUC7L3, SESN1, SRGN, XPC, DKK1, GET4, HSPA1A, ASAP3, SRRT, MT-ND6, FAM156A, PTPRM, EVC, RPL32P3, CORO6, IK, ZNF580, NEU1, CALR, EIF3G,
RAB13, HSDL2, ACAP3, DUSP10, ING4, TBCA, EPB41L4B, MAOB, GIPR, ACOT8, AP000769.1, ABLIM3, PCNT, ACADVL, CASP14, UAP1L1, S1PR3, BCL2L11, SLC25A18, MT-ATP6, NSUN5P2, MAB21L3, FLT4, FAXDC2, SOX4,
FHDC1, HSPA8, NECTIN4, KRT8, PLIN2, STAG3L3, PBXIP1, KLC4, VAMP1, ANGPTL4, SYT12, MAFB, IL6R, PFKFB4, HEXIM1, ARRDC3, TBC1D2B, ULK1, AQP3, PGK1, UQCC2, MCAM, PLCG1, AP1M1, QTRT1,
ASTN2, SCD5, PAPLN, ADCY10P1, DLG4, NBPF19, AKR1B1, H3C6, LRRK1, MT-CO2, EID2B, PTGR1, NRBP2, RMDN3, ABTB1, POLR2J3, ITGA5, SLC26A6, SAA2, ARHGAP17, RPS27L, CFLAR, TMSB10, SLC26A2, WDR74,
RP11-124L9.2, MT-CYB, P4HA1, EPB41L1, PAPPA, ARID3A, SPG7, TKT, EHMT2, SOD2, TNFSF9, CABLES1, SAA1, ENC1, STAG3L2, DNM1, IRX2, TPST1, GPC1, BTG2, VAMP2, AP5Z1, ROS1, PLXNB1, COL16A1,
PLXNA3, MLXIPL, FTH1, POR, TMEM120A, MT-ND2, INPPL1, GNPTG, MICALL2, H4C8, MRNIP, KYNU, CPA4, ISG15, ANKZF1, HSPB1, FN1, SDHAP1, MT-ND1, GSN, NR2C1, CH507-9B2.9, PC, TENT5A, BAG1,
ST3GAL5, COL1A1, LENG8, BTAF1, ZNF608, SVIL, RP11-274B21.2, DENND3, H2AC19, MAMLD1, MT-ND4L, FOXQ1, NDUFA11, CTSK, FKBP11, AC026348.1, CHKA, NBPF14, H2BC21, PPP2R2D, C8orf44, SAT1, PMPCA, IFT122, MAN2C1,
AKR1C3, FBXL20, DPH1, VASN, TPTEP1, GCC2, MT-ND3, GOLGA8B, HHLA1, PLCG2, NBEAL2, SDHB, DCN, SUZ12P1, KSR1, KDM4B, CPM, PPT2, GM2A, CTSA, BCL6, CDKN1C, FBXO32, RBM19, MTND4P12,
CDK5RAP1, ATOSA, REXO1L1P, RAB11FIP1, THRA, EPS8L2, MGRN1, U2AF1, H2AC6, FAM222B, EGR1, FUT8, RPS11, COX7C, NAB2, MT-ND5, RP11-231C14.4, ZNF767P, TRIM22, IKBIP, FTL, PDZD2, MFGE8, RAB24, CALCOCO1

Down-regulated or lower (250):
A2ML1, ABCA10, ABCA12, ABCG1, ACER3, ADAM10, ADGRF1, AGR2, AKAP12, ALCAM, ALDH1L2, AMIGO2, ANKRD50, ANLN, ANO1, ANTXR2, ANXA3, AP1M2, ARL4C, ASNS, ASPM, ATP2C2, AURKA, AZIN1, B3GNT3,
BMAL2, BPNT2, BRI3BP, C1orf116, CALB1, CANX, CAST, CBX5, CCNB1, CCNB2, CD274, CD74, CDC50B, CDCP1, CDK1, CDS1, CEBPG, CENPF, CEP55, CHSY1, CIT, CLDN1, CLGN, CLIC4, CMKLR2,
CPS1, CREB3L2, CRIM1, CXCL5, CYP2U1, CYP4V2, DAW1, DDX21, DESI2, DHRS3, DNAJC10, DSC2, DSG2, DSG3, DUSP5, DUSP6, DYM, EFNB1, EGFR, EMP1, EPCAM, ESRP1, F2RL1, F3, FAM167A,
FAT2, FERMT1, FGF2, FLNB, FRAS1, FZD6, G0S2, GALNT3, GARS1, GFPT1, GJB2, GJB4, GLIPR1, GOLM1, GOLT1B, GRHL2, H1-0, HBEGF, HEPHL1, HLCS, HMMR, HSPA13, HSPA5, IARS1, IFFO2,
IGFBP7, IL1A, IL1B, IL1RAP, IL20RB, IL6ST, ITGA6, ITGB4, ITGB6, JAG1, KCNG1, KCTD15, KDELR2, KIAA0040, KIF11, KIF14, KIF18A, KIF21B, KLF5, KRT80, LAMA3, LAMB3, LCN2, LIMA1, LINC02693,
LMAN1, LNPK, LPCAT2, LRATD2, LRRC59, LRRC8C, LY75, MAL2, MALL, MAP1LC3B, MEST, MET, MFAP5, MIF4GD, MISP, MKI67, MMP14, MOCOS, MR1, MRPL3, MTDH, MTHFD1L, MTHFD2, MYO1D, NCKAP1,
NEK2, NFE2L1, NIBAN1, NIPAL1, NPM1, NRP1, NRP2, NT5E, PCDH1, PCK2, PFDN1, PGAP4, PHGDH, PHLDA1, PKP2, PKP3, PLAT, POFUT1, POLR1G, PRC1, PRNP, PROSER2, PSAT1, PTK6, PVR,
RAB2A, RASA1, RBCK1, RNASE7, RPL9P8, RXFP1, SCEL, SDC1, SEL1L, SEL1L3, SELENON, SEMA3A, SERPINB2, SHISA2, SLC1A5, SLC22A3, SLC2A9, SLC37A2, SLC38A1, SLC3A2, SLC46A1, SLC6A9, SLC71A2, SLC7A1, SLC7A11,
SLC7A5, SLFN5, SNAPC1, SNHG32, SOCS2, SORL1, SREK1IP1, SRP72, SSR3, ST6GALNAC3, STK26, SURF4, TAP2, TARS1, TCEA1, TGFA, THBD, THBS1, THSD4, TMC4, TMED2, TMEM184C, TMEM268, TMEM40, TMPO,
TNC, TNFRSF12A, TOP2A, TP63, TPX2, TRIB3, TRMT9B, TROAP, TTC39B, TTK, UAP1, UBE2C, UGT8, UNC5B, UPP1, VDR, VEGFA, VKORC1L1, WARS1, XBP1, XPOT, XPR1, YARS1, ZBED2, ZNF185

Set: Sox15 Esophageal Stratified Adenocarcinomas GSE62909 1
Study: GSE62909
